Organism: Homo sapiens
Source: Enrichr library LINCS L1000 Chem Pert
Set type: genes differentially expressed after treatment with a drug or compound
Resource: https://clue.io/

Up-regulated or higher (151):
ABCC3, ADM, ANKRD10, ANXA3, APOBEC3G, ARHGEF2, ATF4, AUH, BAZ2B, BCL6, BEX1, BNIP3L, BTG1, CAMLG, CCDC93, CCNB1IP1, CCNG2, CD24, CD55, CDK19, CEACAM6, CSGALNACT1, CTSK, CTSL, DARS1,
DCLK1, DDIT3, DDIT4, DDX42, DEFA4, DEPP1, DHRS7, DNAJB2, DUSP4, EIF4A2, EIF4B, EXOSC4, FN1, FOXO1, FOXO3, FOXO4, GABARAPL1, GADD45A, GADD45B, GAS1, GOLGA8A, GRN, GSN, GTF2IRD1, H2AC6,
HLA-E, HMOX1, HSPA2, IDO1, IFRD1, IL1RN, IL6ST, INSR, IRS2, JADE1, KCNN4, KDM3A, KDM4B, KIZ, KLF7, KLHL24, KRT14, KRT7, KYNU, LAMA3, LAMB3, LCN2, LETMD1, LOC399491, LYZ,
MAN2A1, MAPT, MARF1, MBTPS1, MFAP5, MKRN1, MMP7, MT1F, MT1G, MT1H, MT1HL1, MT1X, MT2A, MTA1, MTUS1, MX2, MXI1, MYC, NBPF10, NBR1, NDRG1, NEAT1, NOP53, NPC1, NPIPA1,
NT5E, NUPR1, OFD1, PIEZO2, PILRB, PKD1P1, PLAC8, POLR1D, PPM1B, PTGIS, QPCT, RETREG2, RNMT, RPL15, RPS11, RSL1D1, RTN2, S100A12, SAMD4A, SAT1, SELENOP, SEMA3B, SERPINA3, SFRP4, SH3YL1,
SLC38A1, SLC5A6, SLC7A1, SNHG32, SPOCK1, SQSTM1, SRRM2, STC2, STOM, TBC1D8, TBC1D9, TBX3, TFAP2B, THBS4, TRIM33, TSC22D3, UPF3A, VCAN, WDR45, WDTC1, WIPI1, XIST, YBX3, YPEL5, ZBTB35,
ZHX2

Down-regulated or lower (129):
- ABCB6 (ATP binding cassette subfamily B member 6 (LAN blood group))
- ABCG2 (ATP binding cassette subfamily G member 2 (JR blood group))
- ACOT7 (acyl-CoA thioesterase 7)
- ADIRF (adipogenesis regulatory factor)
- ADISSP (adipose secreted signaling protein)
- ARHGDIB (Rho GDP dissociation inhibitor beta)
- ARL4C (ARF like GTPase 4C)
- ASCL1 (achaete-scute family bHLH transcription factor 1)
- ASF1A (anti-silencing function 1A histone chaperone)
- ATP1B1 (ATPase Na+/K+ transporting subunit beta 1)
- BCHE (butyrylcholinesterase)
- BZW2 (basic leucine zipper and W2 domains 2)
- C7 (complement C7)
- CA2 (carbonic anhydrase 2)
- CALM1 (calmodulin 1)
- CBR1 (carbonyl reductase 1)
- CCND2 (cyclin D2)
- CCNE2 (cyclin E2)
- CDC6 (cell division cycle 6)
- CDK1 (cyclin dependent kinase 1)
- CDK2 (cyclin dependent kinase 2)
- CENPN (centromere protein N)
- CETN2 (centrin 2)
- CFB (complement factor B)
- CHIC2 (cysteine rich hydrophobic domain 2)
- COMMD8 (COMM domain containing 8)
- CREG1 (cellular repressor of E1A stimulated genes 1)
- CXCL14 (C-X-C motif chemokine ligand 14)
- DDX3Y (DEAD-box helicase 3 Y-linked)
- DHCR24 (24-dehydrocholesterol reductase)
- DHCR7 (7-dehydrocholesterol reductase)
- DHFR (dihydrofolate reductase)
- DHRS11 (dehydrogenase/reductase 11)
- DTL (denticleless E3 ubiquitin protein ligase adapter)
- EFNB2 (ephrin B2)
- ENC1 (ectodermal-neural cortex 1)
- ENO1 (enolase 1)
- FABP7 (fatty acid binding protein 7)
- FAH (fumarylacetoacetate hydrolase)
- FAM111A (FAM111 trypsin like peptidase A)
- FH (fumarate hydratase)
- FKBP1A (FKBP prolyl isomerase 1A)
- FOXF1 (forkhead box F1)
- GABPB1 (GA binding protein transcription factor subunit beta 1)
- GALE (UDP-galactose-4-epimerase)
- GBA3 (glucosylceramidase beta 3 (gene/pseudogene))
- GINS1 (GINS complex subunit 1)
- GINS2 (GINS complex subunit 2)
- GPR88 (G protein-coupled receptor 88)
- GPX3 (glutathione peroxidase 3)
- GRWD1 (glutamate rich WD repeat containing 1)
- GSTA4 (glutathione S-transferase alpha 4)
- GTF2A2 (general transcription factor IIA subunit 2)
- HGF (hepatocyte growth factor)
- HIGD1A (HIG1 hypoxia inducible domain family member 1A)
- HMGCS1 (3-hydroxy-3-methylglutaryl-CoA synthase 1)
- HPGD (15-hydroxyprostaglandin dehydrogenase)
- HSPB8 (heat shock protein family B (small) member 8)
- IFI27 (interferon alpha inducible protein 27)
- IGFBP2 (insulin like growth factor binding protein 2)
- IGHM (immunoglobulin heavy constant mu)
- IGL (immunoglobulin lambda locus)
- INPP5A (inositol polyphosphate-5-phosphatase A)
- ISOC1 (isochorismatase domain containing 1)
- JAG1 (jagged canonical Notch ligand 1)
- KDM5D (lysine demethylase 5D)
- KLHL7 (kelch like family member 7)
- LAPTM4B (lysosomal protein transmembrane 4 beta)
- LEPROTL1 (leptin receptor overlapping transcript like 1)
- LRPAP1 (LDL receptor related protein associated protein 1)
- LRRC17 (leucine rich repeat containing 17)
- MAF (MAF bZIP transcription factor)
- MCM10 (minichromosome maintenance 10 replication initiation factor)
- ME1 (malic enzyme 1)
- METRN (meteorin, glial cell differentiation regulator)
- MPC2 (mitochondrial pyruvate carrier 2)
- MRPL35 (mitochondrial ribosomal protein L35)
- MTARC2 (mitochondrial amidoxime reducing component 2)
- NAT1 (N-acetyltransferase 1)
- NSG1 (neuronal vesicle trafficking associated 1)
- PBK (PDZ binding kinase)
- PDGFRA (platelet derived growth factor receptor alpha)
- PDLIM1 (PDZ and LIM domain 1)
- PEX11A (peroxisomal biogenesis factor 11 alpha)
- PIN1 (peptidylprolyl cis/trans isomerase, NIMA-interacting 1)
- PIR (pirin)
- POLE2 (DNA polymerase epsilon 2, accessory subunit)
- PPIF (peptidylprolyl isomerase F)
- PRDX2 (peroxiredoxin 2)
- PRR15L (proline rich 15 like)
- PTGDS (prostaglandin D2 synthase)
- PTX3 (pentraxin 3)
- PXMP2 (peroxisomal membrane protein 2)
- RAB5C (RAB5C, member RAS oncogene family)
- RFC5 (replication factor C subunit 5)
- RGS4 (regulator of G protein signaling 4)
- RPS4Y1 (ribosomal protein S4 Y-linked 1)
- SDHC (succinate dehydrogenase complex subunit C)
- SERPINA1 (serpin family A member 1)
- SFPQ (splicing factor proline and glutamine rich)
- SHCBP1 (SHC binding and spindle associated 1)
- SLC25A14 (solute carrier family 25 member 14)
- SLC2A6 (solute carrier family 2 member 6)
- SLC4A4 (solute carrier family 4 member 4)
- SNRK (SNF related kinase)
- SNRNP25 (small nuclear ribonucleoprotein U11/U12 subunit 25)
- SOSTDC1 (sclerostin domain containing 1)
- SPA17 (sperm autoantigenic protein 17)
- SPC25 (SPC25 component of NDC80 kinetochore complex)
- SPINK5 (serine peptidase inhibitor Kazal type 5)
- STAB1 (stabilin 1)
- TAGLN2 (transgelin 2)
- TCF21 (transcription factor 21)
- TCTN1 (tectonic family member 1)
- TFDP1 (transcription factor Dp-1)
- TMSB15A (thymosin beta 15A)
- TMSB15B (thymosin beta 15B)
- TPSAB1 (tryptase alpha/beta 1)
- TPSB2 (tryptase beta 2)
- TSPYL5 (TSPY like 5)
- TUBB2A (tubulin beta 2A class IIa)
- TXNDC9 (thioredoxin domain containing 9)
- TYRP1 (tyrosinase related protein 1)
- UBE2N (ubiquitin conjugating enzyme E2 N)
- UQCRFS1 (ubiquinol-cytochrome c reductase, Rieske iron-sulfur polypeptide 1)
- VDAC3 (voltage dependent anion channel 3)
- VGLL4 (vestigial like family member 4)
- WDR77 (WD repeat domain 77)
- ZWINT (ZW10 interacting kinetochore protein)

Gene list: LJP007 MCF7 24H-GSK-1059615-10
